Set: CDK16 knockdown 96h HT29
Species: Homo sapiens
Database: Enrichr library L1000 Kinase and GPCR Perturbations
Set type: genes differentially expressed after knockdown, knockout, mutation or overexpression of the named gene
Resource: https://clue.io/

Up-regulated or higher (300):
DHRS7, EXO5, SSTR1, SLC25A17, EEF1A1, RPL39, H4C6, CRYBB3, ASIC1, THOC6, LIMA1, FAM89B, GAP43, H2AC4, FXYD7, RING1, CXCL2, AGTR2, EGF, ALOXE3, HTR1D, HRG, CROCC, PTPRT, ZNF324B,
SIGLEC8, ATIC, CEP290, CORT, RPSA, NELFA, GNPDA1, FAM224A, ZNF205-AS1, DLG2, RACK1, VAV1, IRS4, EIF2B2, OR10C1, SERPINA3, OPRK1, TACC1, ATXN7L1, PPIA, NGDN, PDCD4, IL15, ALPL, SNTB2,
PYGO1, HTR7, POGK, TCTN3, CPM, YBX3, RPL19, PDS5B, ZNF446, PLEKHA2, HLA-DOB, SMR3B, GLP2R, DCAF10, GDF11, LOC92249, XRCC4, RAB5IF, FXN, FAM204A, LARS2, RPL13, NACA4P, SDK2, LOC399904,
DIMT1, PELO, PRORP, XPNPEP2, HUS1, TRPC7, WIZ, YLPM1, CYP39A1, LINC00597, FARS2, GTF2F1, GEMIN7, MTNR1A, OPCML, GK, PHACTR1, H3-3B, CELA2A, LIN37, PIBF1, KCNB1, MCRS1, EPS15L1, MORF4L1,
CSNK1D, PAPPA, GNB1L, GFER, ADAM22, BTG3, DOP1B, FABP3, RRP9, SIM2, EPB41L4A, GDAP2, TMEM33, MUSK, PRKAG2, SCYL3, KRT3, PEX16, SLC35E1, MAP1S, SLC6A9, GNL2, CDK7, SENP7, CEP131,
UBE3A, PPIL6, OR12D3, ZNF350, PDCD2, MAPK8IP1, RPS2P45, POU3F3, TAF7L, LPIN1, JMJD7, BICRAL, KRT9, NPC1, RBMS3, OR7A5, LSM3, LILRA3, ERG, MAPKAPK2, TMEM161A, PPP2R5D, LETM1, ZWILCH, KIF5A,
CIRSR, UTP3, XPOT, RREB1, QPRT, ABO, MTMR10, ZKSCAN5, CCDC7, RABL6, ATP4B, NTRK3, HDGFL3, TUBA8, ARHGAP26, BBOF1, GPR162, CLCNKB, NR2E1, SQOR, NAV3, COX7A1, ANKS1B, PCNX2, DLGAP2,
FAM13C, CCDC181, MYH15, RNF126, SOCS1, RALA, PDE7B, STAG2, WDR70, MUC4, SMARCC1, MAN2B2, JUN, ADGRF1, RNF138, FOXO3, ITPKA, H2AC15, FGF16, MZF1, EBF2, RPS4X, APOE, CPSF6, GP5,
ZNF550, CEACAM6, BBS9, KCNK10, PIK3C3, MAB21L1, UBXN1, PRKAA2, CDK9, ZNF174, SAMM50, NABP2, TAF9B, DENND2D, LUC7L2, GML, KIF5C, PSMD5, ELK1, AP5Z1, RPS23, H2BC9, SMTN, WWOX, VSTM4,
COX17, NR2C2, IKZF5, HMOX1, TMEM184C, SPACA1, CTAG2, STXBP5L, SLC25A13, KRT38, TRIP11, CSTF2, DCLK1, TAF6L, BZW2, KRT33B, LRRC61, PDX1, CDH7, SIM1, CAMLG, SEC23IP, ZNF408, NUFIP1, RPS27,
RUNX1, FDFT1, RFPL3S, SLC22A17, HLA-DRA, HES1, IBA57, MTA2, MAL, MRPS2, IFI35, LOC51145, BIRC2, NOL10, EEF1G, NYX, SLC25A10, ING2, CPVL, ADARB2, A2M, ISOC1, PARP8, GPR45, HOXB5,
SRSF10, MEF2D, PCDHGA1, EHMT1, SYNE2, THUMPD1, MFN1, EFHD1, KRT19P2, RBBP4, TTF1, UGDH, ARHGAP19, CORO1C, FGF12, HS3ST3B1, MRPL13, CD28, POU2F1, PCDH7, ZC3H3, VPS35L, FGF22, MTMR14, EFL1

Down-regulated or lower (300):
CYB561 FAT2 C11orf58 ADCY7 CALM1 KLK14 GLRB CCDC87 ZNF623 PCNA THEM6 RABEP2 SLC25A16 STX11 SEPTIN2 MAP7D1 GNPTAB RGR MCM6 CYP27A1 GRIN1 DDR2 MTHFD2L SSTR3 PPP6R2
GPR3 CFAP74 E2F1 FANCA SMG6 TPR CLDN9 HERC3 PEX7 MTO1 G6PC2 PIGF DHX34 NSL1 EIF5 TEX261 CLEC2B CENPT NCAPD3 GPX5 ATN1 KIF26B CYP4F12 SPN RFNG
CATSPERG FRY TRAPPC3 KNL1 LRRC3 PRB3 DMPK GRM1 SNX15 LINC01963 SLAMF7 EFCC1 HOXA3 CD34 ERN2 TALDO1 TUT4 KDM5C CDK20 CELF3 PIH1D1 NIPAL3 CACNA1A MRPL52 ZMYM1
RAB1B CDK11A TRIOBP COL5A2 SMYD3 UCP3 DNAH3 TTC33 SEC31B MPPED1 ZBTB5 PFKFB1 CYP11B2 PALS2 GPR85 ZKSCAN4 ABCC1 PART1 GOSR2 TRO PEAK1 MYOF STX17 VPS72 BCL2
LZTR1 KSR1 EXOSC5 MAGEC2 FOXRED2 MTSS1 DENND6B MPHOSPH10 LYL1 SSR4 ZNF780B MEG3 C22orf31 ETV7 FNDC8 FAM66D MCF2L2 PRDM11 ARCN1 XAB2 DOT1L ZNF264 DLGAP1 MAP3K10 LINC00574
SLC26A1 THBS3 MED12 DCK EPM2A FLII HAO1 RER1 GON4L GSK3A ANO2 ALG12 CD48 LOC157627 P2RX2 RGL2 IFIT2 TSSK2 SMPDL3B CCT8L2 SYNDIG1 TMEM50A MBOAT7 GMEB2 IAPP
MIP HEXA-AS1 SCNN1A COL5A3 PRRG2 RPS10 POFUT2 MR1 PSMA1 DNM2 PHKA2 TARBP1 RETREG3 USP33 RMND5B FCF1 CFHR5 RNF123 MOBP SLC13A2 NXPH4 ZNF692 RPS18 NDRG4 CEP250
LOC730227 TUBB4A SKP2 DDX19A PPY2P KLHL11 SLC25A22 KIFBP AQP7 CPNE7 EWSR1 TUBG2 EFR3B AP4E1 LGALS13 AKAP4 MADD RUSF1 CHRNA4 LYZL6 FOXE3 AKAP9 KLHL22 GNB1 NENF
GLRA2 PADI1 DCAF15 KRT32 CAAP1 CHMP4A NFATC2IP PNP AGER CMPK1 ELAVL2 FAM149B1 NDRG2 SPCS3 FUBP1 PGAM2 MAP3K7 RPS12 BAG1 FSTL3 EGFL7 PTPRS NDUFA3 APPBP2 VSIG10
CHRNA2 FFAR3 KPTN PHTF1 DDRGK1 RBMY2FP P2RY4 FN1 ZRSR2 GSTT4 PRSS50 MOS ASPHD1 PDGFB OSM NLE1 SPDEF ARMCX4 PITX3 HIRIP3 GTF2E2 PGK2 DNAJB12 COLEC10 MED9
MAP3K5 SOX30 PRSS53 ABHD14A BEST2 PDE11A NOS3 CTRL LPO PNMA3 ODF1 DLEU1 HACD3 UBP1 EIF4G2 CIDEA ADAM30 ST3GAL2 ARSF RORB COQ8B PBRM1 CTAGE11P SPO11 PCDHB1
CD36 ABHD17A PPP2R5A TRPV5 IFNA21 IFNA5 CSRP1 PNPLA2 RBPJL TPT1 PRB4 DONSON ALG5 RAB40AL KIF24 INO80D BLTP2 SEPTIN11 PAX4 ARHGAP1 ACSL3 SEMA6B NGRN RPL13A IFT52
